# CPC005 A375 24H-hexylresorcinol-10.0

Organism: Homo sapiens
Source: Enrichr library LINCS L1000 Chem Pert
Set type: genes differentially expressed after treatment with a drug or compound
Resource: https://clue.io/

Up-regulated or higher (55):
- CRYGC (crystallin gamma C)
- EPHA3 (EPH receptor A3)
- DYNLT3 (dynein light chain Tctex-type 3)
- KDELR2 (KDEL endoplasmic reticulum protein retention receptor 2)
- ZNHIT6 (zinc finger HIT-type containing 6)
- PRAMEF11 (PRAME family member 11)
- SPINK2 (serine peptidase inhibitor Kazal type 2)
- ZNHIT2 (zinc finger HIT-type containing 2)
- NRXN2 (neurexin 2)
- PTMA (prothymosin alpha)
- PLCE1 (phospholipase C epsilon 1)
- CRYGB (crystallin gamma B)
- SERPINB13 (serpin family B member 13)
- NPEPL1 (aminopeptidase like 1)
- ARHGAP28 (Rho GTPase activating protein 28)
- SOX11 (SRY-box transcription factor 11)
- MPZL1 (myelin protein zero like 1)
- FSD1 (fibronectin type III and SPRY domain containing 1)
- LOC440434
- IL12A (interleukin 12A)
- TFEB (transcription factor EB)
- CPD (carboxypeptidase D)
- IL16 (interleukin 16)
- RPA1 (replication protein A1)
- REEP4 (receptor accessory protein 4)
- TANK (TRAF family member associated NFKB activator)
- ZNF79 (zinc finger protein 79)
- ZNF783 (zinc finger protein 783)
- ZWINT (ZW10 interacting kinetochore protein)
- CEP76 (centrosomal protein 76)
- KRT4 (keratin 4)
- IQSEC3 (IQ motif and Sec7 domain ArfGEF 3)
- STK39 (serine/threonine kinase 39)
- CAPRIN1 (cell cycle associated protein 1)
- HIC2 (HIC ZBTB transcriptional repressor 2)
- COPS8 (COP9 signalosome subunit 8)
- IKBKB (inhibitor of nuclear factor kappa B kinase subunit beta)
- ZNHIT3 (zinc finger HIT-type containing 3)
- NR4A2 (nuclear receptor subfamily 4 group A member 2)
- RREB1 (ras responsive element binding protein 1)
- EPOR (erythropoietin receptor)
- MLEC (malectin)
- ADRA1A (adrenoceptor alpha 1A)
- ZNF787 (zinc finger protein 787)
- GCLC (glutamate-cysteine ligase catalytic subunit)
- PKLR (pyruvate kinase L/R)
- DICER1 (dicer 1, ribonuclease III)
- KIAA0509
- VAMP3 (vesicle associated membrane protein 3)
- ATP11B (ATPase phospholipid transporting 11B (putative))
- IFRD1 (interferon related developmental regulator 1)
- UGT8 (UDP glycosyltransferase 8)
- FAM234B (family with sequence similarity 234 member B)
- PRDM4 (PR/SET domain 4)
- AASS (aminoadipate-semialdehyde synthase)

Down-regulated or lower (34):
ARMCX6, CHCHD7, ADD3, NTRK2, DPT, REX1BD, ARHGAP35, AKR1C1, FOSL1, ABHD5, ZNF821, MAST2, LAMB1, NR0B1, DHRS2, PRB1, ADCY2, RXYLT1, GRTP1, KCNJ12, NR0B2, GARRE1, ERG, ARHGAP25, AFF1,
LHFPL6, DMWD, DEXI, CDH2, NPR2, GNAT1, TMED10, ST3GAL5, C6orf62
